MGS684 Human young vast lat trained v sedentary GSE9103
Homo sapiens, Enrichr library SysMyo Muscle Gene Sets

Study: GSE9103
Set type: genes differentially expressed in disease samples or models against controls
Resource: http://sys-myo.rhcloud.com/

Down-regulated or lower (212):
DCAF6, OAT, ADAM23, HSPB8, SEMA3C, ZCCHC24, MYH4, CASQ1, PCYOX1, NATD1, IRF2BPL, CORO1C, ZNF770, RRAGD, EIF3A, PLP2, THAP11, PDGFA, RECQL, IMPA2, LBR, SETD6, KPNA1, ZNF41, PBXIP1,
RAD23B, ASPH, TNFRSF1A, TMEM38B, SGK1, CRKL, POP7, EIF4G3, SEMA6D, CMPK1, YJU2, RPUSD4, NFATC3, TMCC3, NAP1L1, EPS15, ECPAS, MSS51, PHKA1, PPP1R3D, PPP3CB, ATL2, SLC4A1AP, WTAP, HOMER1,
ABRA, SYNC, EGF, BIN1, FEM1C, CDK13, POLR3GL, MTPN, RBM42, RPS6KA3, DYNLT1, SHOC2, PARD3, CYB5R3, LNPEP, CUL3, ART3, SAMD8, P2RY2, CHD2, CACNG7, ZNRF1, ARHGEF10L, VEZT, MTDH,
CHRAC1, RRP36, SRF, DEPTOR, CACNA1S, KMT2C, ZNF423, SOS2, ZYG11B, TRIM7, ORMDL3, SP2, MLF1, RER1, DNAJC21, HRAS, CAB39, NANOS1, SHISA2, RGMA, UBQLN2, DUSP10, GSK3B, PRKAG3, ARHGAP5,
NR1H2, LRRFIP1, STK39, TSN, SMARCA2, PYGM, MYBPC2, NDRG2, PPP1R2, ZBTB18, PPP2R5E, PPP3CA, STIP1, SREK1IP1, OTUD6B, RAC1, LSM14A, KCNJ12, LRRC40, TUBB4B, FXR1, RRAD, CTR9, RNF220, UHMK1,
RBM20, CXXC5, RP11-766F14.2, RANBP6, HEXIM1, PMEPA1, ATP2A1, MSTN, NUP98, ARID1B, HIVEP2, ACOX1, RPL3L, CENPU, RNF144B, BBX, MYO18B, NUP153, MYH1, SEPHS1, EEF2K, HNRNPAB, GPD1, SH3RF2, CAP2,
PHF10, SLC37A4, CHMP2B, PSMD12, KIF1B, MDFIC, MYOD1, COCH, RBM24, ZNF644, TNNI2, RP11-553L6.5, LGALS1, TSPYL1, BHLHE40, NKAIN1, ALYREF, ALPK3, CEBPG, CAPZA2, YPEL2, PSMC3, GALNT1, VAPA, DDX19A,
RMND5A, AFAP1L1, FAM217B, CALM3, STEAP3, DENND5A, ANKMY2, PHKG1, GLRX, PLPP1, TSPAN3, ANKRD10, YWHAG, KBTBD12, NCBP2, BICD2, ANO6, PGK1, BPGM, ATP2B2, ANKRD35, SMTNL2, SPATS2L, PNRC1, CAV3,
SHISA4, SIRT1, UBE2L3, OSBP, DCK, RP11-253E3.3, RGS10, RNF11, NSRP1, LONRF1, AVEN, RHOA
